etoposide-6681
Homo sapiens, Harmonizome dataset CMAP Signatures of Differentially Expressed Genes for Small Molecules

Set type: small molecule perturbation
Association: gene-small molecule associations by differential expression of gene following small molecule perturbation
Measurement: gene expression by microarray

Increased expression (99):
- HOXB2 (homeobox B2)
- HABP4 (hyaluronan binding protein 4)
- USP29 (ubiquitin specific peptidase 29)
- MDM4 (MDM4 regulator of p53)
- PATZ1 (POZ/BTB and AT hook containing zinc finger 1)
- PDE12 (phosphodiesterase 12)
- ARHGAP28 (Rho GTPase activating protein 28)
- RGS17 (regulator of G protein signaling 17)
- COL6A1 (collagen type VI alpha 1 chain)
- RFXAP (regulatory factor X associated protein)
- NRIP3 (nuclear receptor interacting protein 3)
- IFFO1 (intermediate filament family orphan 1)
- DCLK2 (doublecortin like kinase 2)
- ADRA1A (adrenoceptor alpha 1A)
- MTCP1 (mature T cell proliferation 1)
- PAX8 (paired box 8)
- ADAM3A (ADAM metallopeptidase domain 3A (pseudogene))
- PTPRCAP (protein tyrosine phosphatase receptor type C associated protein)
- CLIC5 (CLIC family member 5)
- FGF21 (fibroblast growth factor 21)
- NIPAL2 (NIPA like domain containing 2)
- BCL2L11 (BCL2 like 11)
- DEPP1 (DEPP autophagy regulator 1)
- SCUBE3 (signal peptide, CUB domain and EGF like domain containing 3)
- DBF4B (DBF4B-CDC7 kinase regulatory subunit)
- PEX5L (peroxisomal biogenesis factor 5 like)
- TRAPPC9 (trafficking protein particle complex subunit 9)
- CNTNAP2 (contactin associated protein 2)
- NPY (neuropeptide Y)
- FAM174B (family with sequence similarity 174 member B)
- SLC35D1 (solute carrier family 35 member D1)
- OBSCN (obscurin, cytoskeletal calmodulin and titin-interacting RhoGEF)
- GNAQ (G protein subunit alpha q)
- GSN (gelsolin)
- RAP2B (RAP2B, member of RAS oncogene family)
- CYP1B1 (cytochrome P450 family 1 subfamily B member 1)
- NCAM1 (neural cell adhesion molecule 1)
- OXCT2 (3-oxoacid CoA-transferase 2)
- KLHL25 (kelch like family member 25)
- ZNF573 (zinc finger protein 573)
- DPY19L1 (dpy-19 like C-mannosyltransferase 1)
- PAOX (polyamine oxidase)
- FLT3LG (fms related receptor tyrosine kinase 3 ligand)
- ACSM3 (acyl-CoA synthetase medium chain family member 3)
- ANGEL2 (angel homolog 2)
- IL2RG (interleukin 2 receptor subunit gamma)
- FGF4 (fibroblast growth factor 4)
- LLPH (LLP homolog, long-term synaptic facilitation factor)
- HLA-DPA1 (major histocompatibility complex, class II, DP alpha 1)
- H2AC16 (H2A clustered histone 16)
- HAP1 (huntingtin associated protein 1)
- NFKBIL1 (NFKB inhibitor like 1)
- NFATC1 (nuclear factor of activated T cells 1)
- SKP2 (S-phase kinase associated protein 2)
- CYP1A1 (cytochrome P450 family 1 subfamily A member 1)
- DIMT1 (DIM1 rRNA methyltransferase and ribosome maturation factor)
- CEACAM1 (CEA cell adhesion molecule 1)
- MUC5AC (mucin 5AC, oligomeric mucus/gel-forming)
- CACNB1 (calcium voltage-gated channel auxiliary subunit beta 1)
- ADCY2 (adenylate cyclase 2)
- OMG (oligodendrocyte myelin glycoprotein)
- GCNT3 (glucosaminyl (N-acetyl) transferase 3, mucin type)
- ZNF710 (zinc finger protein 710)
- PRKG1 (protein kinase cGMP-dependent 1)
- EDRF1 (erythroid differentiation regulatory factor 1)
- CXCR4 (C-X-C motif chemokine receptor 4)
- CEMP1 (cementum protein 1)
- PTPRR (protein tyrosine phosphatase receptor type R)
- KLF13 (KLF transcription factor 13)
- PBOV1 (prostate and breast cancer overexpressed 1)
- IMPG2 (interphotoreceptor matrix proteoglycan 2)
- SULT4A1 (sulfotransferase family 4A member 1)
- SLC6A20 (solute carrier family 6 member 20)
- TNFSF15 (TNF superfamily member 15)
- FSCN3 (fascin actin-bundling protein 3)
- TRIL (TLR4 interactor with leucine rich repeats)
- KANSL1L (KAT8 regulatory NSL complex subunit 1 like)
- RB1 (RB transcriptional corepressor 1)
- GNAO1 (G protein subunit alpha o1)
- SLC1A1 (solute carrier family 1 member 1)
- SCARB1 (scavenger receptor class B member 1)
- LRRN3 (leucine rich repeat neuronal 3)
- CPB2 (carboxypeptidase B2)
- FUT2 (fucosyltransferase 2 (H blood group))
- TNFAIP3 (TNF alpha induced protein 3)
- IL19 (interleukin 19)
- APAF1 (apoptotic peptidase activating factor 1)
- CYP4F8 (cytochrome P450 family 4 subfamily F member 8)
- OR2B2 (olfactory receptor family 2 subfamily B member 2)
- MDM2 (MDM2 proto-oncogene)
- ZFPL1 (zinc finger protein like 1)
- TCEAL2 (transcription elongation factor A like 2)
- KLHL22 (kelch like family member 22)
- FGF20 (fibroblast growth factor 20)
- IRF4 (interferon regulatory factor 4)
- BDKRB1 (bradykinin receptor B1)
- LGALS2 (galectin 2)
- SLC39A9 (solute carrier family 39 member 9)
- CCNO (cyclin O)

Decreased expression (97):
- ABCB8 (ATP binding cassette subfamily B member 8)
- ACADSB (acyl-CoA dehydrogenase short/branched chain)
- ACSL5 (acyl-CoA synthetase long chain family member 5)
- ALOX12 (arachidonate 12-lipoxygenase, 12S type)
- ALPK1 (alpha kinase 1)
- AMT (aminomethyltransferase)
- ANKRD36 (ankyrin repeat domain 36)
- APOLD1 (apolipoprotein L domain containing 1)
- ARSJ (arylsulfatase family member J)
- ATAT1 (alpha tubulin acetyltransferase 1)
- BTF3P11 (basic transcription factor 3 pseudogene 11)
- C14orf93 (chromosome 14 open reading frame 93)
- C1orf159 (chromosome 1 open reading frame 159)
- CACNA2D2 (calcium voltage-gated channel auxiliary subunit alpha2delta 2)
- CCNJL (cyclin J like)
- CD82 (CD82 molecule)
- CEMIP (cell migration inducing hyaluronidase 1)
- CIDEC (cell death inducing DFFA like effector c)
- CLEC2B (C-type lectin domain family 2 member B)
- CNGB3 (cyclic nucleotide gated channel subunit beta 3)
- DDN (dendrin)
- DEF6 (DEF6 guanine nucleotide exchange factor)
- DTX2 (deltex E3 ubiquitin ligase 2)
- EPHX2 (epoxide hydrolase 2)
- ERF (ETS2 repressor factor)
- FAT4 (FAT atypical cadherin 4)
- FCGR2A (Fc gamma receptor IIa)
- FHOD3 (formin homology 2 domain containing 3)
- FRS2 (fibroblast growth factor receptor substrate 2)
- GALNT14 (polypeptide N-acetylgalactosaminyltransferase 14)
- GK3 (glycerol kinase 3)
- GLS2 (glutaminase 2)
- GPC3 (glypican 3)
- GRM4 (glutamate metabotropic receptor 4)
- H2AC15 (H2A clustered histone 15)
- H2AJ (H2A.J histone)
- H2BC15 (H2B clustered histone 15)
- HDAC11 (histone deacetylase 11)
- HLX (H2.0 like homeobox)
- HNRNPA3P1 (heterogeneous nuclear ribonucleoprotein A3 pseudogene 1)
- IFI6 (interferon alpha inducible protein 6)
- IQSEC2 (IQ motif and Sec7 domain ArfGEF 2)
- JAM3 (junctional adhesion molecule 3)
- KCNS1 (potassium voltage-gated channel modifier subfamily S member 1)
- KCTD17 (potassium channel tetramerization domain containing 17)
- KPTN (kaptin, actin binding protein)
- KRT37 (keratin 37)
- LIFR (LIF receptor subunit alpha)
- LOC257152
- LY6G6C (lymphocyte antigen 6 family member G6C)
- LYRM9 (LYR motif containing 9)
- MAPK8IP1 (mitogen-activated protein kinase 8 interacting protein 1)
- MBL1P (mannose binding lectin 1, pseudogene)
- MCTP2 (multiple C2 and transmembrane domain containing 2)
- MEX3C (mex-3 RNA binding family member C)
- MGAT4A (alpha-1,3-mannosyl-glycoprotein 4-beta-N-acetylglucosaminyltransferase A)
- MICAL3 (microtubule associated monooxygenase, calponin and LIM domain containing 3)
- MXD3 (MAX dimerization protein 3)
- MYO1F (myosin IF)
- NDP (norrin cystine knot growth factor NDP)
- NOL10 (nucleolar protein 10)
- NOTCH1 (notch receptor 1)
- PHC1 (polyhomeotic homolog 1)
- PICK1 (protein interacting with PRKCA 1)
- POMT2 (protein O-mannosyltransferase 2)
- PPP1R26 (protein phosphatase 1 regulatory subunit 26)
- PPP1R2C (PPP1R2 family member C)
- PREX2 (phosphatidylinositol-3,4,5-trisphosphate dependent Rac exchange factor 2)
- PROX1 (prospero homeobox 1)
- PTK6 (protein tyrosine kinase 6)
- RSBN1 (round spermatid basic protein 1)
- SEMA4D (semaphorin 4D)
- SLC9A8 (solute carrier family 9 member A8)
- SOX12 (SRY-box transcription factor 12)
- SPTBN2 (spectrin beta, non-erythrocytic 2)
- SREBF1 (sterol regulatory element binding transcription factor 1)
- ST3GAL5 (ST3 beta-galactoside alpha-2,3-sialyltransferase 5)
- SUGCT (succinyl-CoA:glutarate-CoA transferase)
- SULT1B1 (sulfotransferase family 1B member 1)
- SUZ12P1 (SUZ12 pseudogene 1)
- SYCP2 (synaptonemal complex protein 2)
- TAGLN (transgelin)
- TBC1D22B (TBC1 domain family member 22B)
- TGFBI (transforming growth factor beta induced)
- TINAGL1 (tubulointerstitial nephritis antigen like 1)
- TNFRSF13B (TNF receptor superfamily member 13B)
- TNFSF12 (TNF superfamily member 12)
- TRAIP (TRAF interacting protein)
- TRANK1 (tetratricopeptide repeat and ankyrin repeat containing 1)
- TRMT9B (tRNA methyltransferase 9B (putative))
- TUBA4B (tubulin alpha 4b)
- VPS33A (VPS33A core subunit of CORVET and HOPS complexes)
- VPS50 (VPS50 subunit of EARP/GARPII complex)
- ZFP30 (ZFP30 zinc finger protein)
- ZNF141 (zinc finger protein 141)
- ZNF391 (zinc finger protein 391)
- ZNF571 (zinc finger protein 571)
